Organism: Homo sapiens
Source: Enrichr library LINCS L1000 Chem Pert Consensus Sigs
Set type: genes differentially expressed after treatment with a drug or compound
Resource: https://maayanlab.cloud/sigcom-lincs/#/Download

Up-regulated or higher (245):
C4BPA, MARCO, TSPAN5, DIO2, F5, MPZL2, CHST1, ANGPT1, B4GALT3, NDP, FASTKD1, SERPINA1, IKBKE, LTF, TNF, RAB38, S100A12, CHI3L1, TRIM13, TEX10, OAS2, GNLY, AMIGO2, CYB5R2, EPCAM,
DMD, TSC22D1, PDAP1, SLC4A2, PON3, GOT2, NAV2, ELF5, TACSTD2, KCTD12, SNAPC3, RAB25, GIMAP4, APOBEC3A, MYO1B, SLC25A6, KMT5B, PROM1, ABCG2, AOPEP, GPI, OXA1L, BPIFA1, ENC1, PTPRZ1,
LY6E, TRIM38, CCR2, KRT7, PLAAT4, KRT14, SCGB1D2, APOA2, GABRP, IL27RA, HSPA1A, GSPT1, MRPL17, CLEC7A, CDC42SE1, CTSH, IL1RN, EXT1, AIM2, MAP3K7CL, SCGB2A1, GALNT6, C9, HOPX, TGIF2,
CPB2, AHNAK2, S100A2, FBXO28, C3AR1, MMP7, OAS1, CNPY3, LMO4, ADORA2B, KRT17, VSNL1, SLC16A1, CKS2, APBB2, PPFIBP2, AUTS2, NVL, ALB, APOH, MKI67, OPHN1, ADM, MREG, IFT88,
CAPN2, COL4A6, TGFB2, NKX2-1, DPH5, AQP3, PPL, RSL1D1, SFTPC, CTSS, PTHLH, MNDA, HSPA8, ALDH1A1, MMP9, IMP3, TP63, BCL2A1, AQP4, CSTA, PSPC1, BIK, MYBPC1, CCR5, CDCA3,
ZNF652, ATP6V1D, ZMYM2, FPR1, KRT18, TRMT112, UFC1, SLC22A1, VPS28, MUC5B, FBL, SLC5A6, WFDC2, CCDC86, RFC3, GNA15, MGP, SFTPB, SMYD2, EXOSC4, PUDP, LAMC2, CLN5, PPAN, MKNK1,
C5AR1, KRT16, ADRB2, TNFSF10, HLA-DMB, FCN3, TLR2, TREM1, CX3CL1, MMP10, KIF23, NCALD, PTPN13, STEAP3, IFI16, FAM13A, TRIM22, ANO1, GMPR2, ITGA6, LPAR6, PRR15L, GSTP1, VPS51, S100A11,
PSMB5, LSM5, DRC9, TLR4, HSPA4L, YAP1, FILIP1L, ALDH3A1, SPAG6, STATH, CCL20, NOTCH3, COL4A5, LITAF, ZNF124, DKK1, CD14, F2R, ENSA, PERP, MX2, TIA1, CYP26A1, KYNU, MUC16,
MYC, ARHGDIB, HSPH1, RREB1, RIPK4, CCT3, CLEC11A, DUSP10, HOXB6, AQP9, TBC1D2, SLC34A2, HAMP, EFNA1, ESRP2, ZNF544, C5, BST2, IER3, CXCL11, DNAJA1, CD9, GSDME, ECT2, GSAP,
SFTPD, NIP7, MARK1, WDR3, FBN2, BAD, PIN1, KMO, ESR1, IFIH1, CIAPIN1, PACSIN3, CFHR4, ST6GAL1, IPO7, CDC25B, IRS1, MRPL57, CYP2A6, ZNF586

Down-regulated or lower (247):
SPINT1, PCK1, ASS1, G0S2, FAM171A1, SPOCK1, COL6A2, GREM1, UVRAG, PMP22, DCT, KLF4, STK26, ATF3, JCHAIN, SMPDL3A, ANPEP, ABCA8, SPINK4, DEFB1, NID1, BMP7, SLC2A10, DACH1, RPL26L1,
OLFML3, CLCA1, MCOLN1, GPM6B, VCAM1, KRT19, PRKAR2B, IKZF1, PTP4A2, NAMPT, CRISPLD2, HSPA13, NPTX2, GGH, PDZK1, WIPI1, CFD, SEMA3B, FBXL12, SLC39A14, DPYSL2, BRD4, CEACAM7, PCYOX1L, EIF1AY,
MAP7, DHRS2, FHL1, GPR137B, PLA2G2A, TST, RIDA, TFPI2, ACLY, FSD1, TSPAN13, AKT3, CDH17, CIDEC, TGFBR3, FAM162A, CLIC5, RHOBTB3, RASAL1, PRSS3, PCSK1N, IL6, GUCA2A, AKR7A3, CHP2,
PHYH, PCDH9, INHBA, HNMT, SPON1, DHCR7, SORBS1, CCN2, NR4A1, DIAPH2, ACAT1, SCNN1A, PRUNE2, S100P, TPSAB1, SYBU, ADH1B, SI, PRKCA, TCL1A, MYL9, GATM, SCN3A, ALDH6A1, PELI2,
DCN, TMEM176B, FAM107A, GEM, ENPP2, MUC2, MARCKSL1, ABAT, SCUBE2, DLD, TFF1, BICC1, CHRDL1, PTGER4, LCP1, CDKN1C, MS4A12, CXCL8, ERLIN2, FBLN5, CHAC1, CTSA, PER3, SCPEP1, COL11A1,
CCN5, OSBPL8, FABP4, IMPA1, ZG16, CBS, GNAL, SCD, KDM5D, MARCKS, SH3BGR, CHPT1, GPX3, SERPINE2, ID1, TPSB2, CRYAB, SEMA6A, PLXNC1, MAP1LC3B, MEP1A, PAK1, RASA4, AAMDC, DDAH2,
EDEM1, OLFM4, MXRA7, CFB, EPHX2, XYLT1, CLTB, TYRP1, ACSF2, NCAM1, CYFIP2, SLC26A2, ZIC1, HIGD1A, PDGFD, MAMLD1, IDI1, PCOLCE2, GNAS, CFDP1, CPA3, EPN2, COCH, ADD3, COL14A1,
HMGCS2, GCG, IGFBP5, PDK4, ABCB1, LGALS4, L1CAM, ANKRD11, QKI, APOD, SIPA1L1, RCAN1, UBQLN2, LRRC15, TUBB2B, GPA33, AOC1, SCG2, TSPYL5, HSD11B2, MATN2, TOMM34, B4GALT5, AKAP12, LAMB1,
PENK, BEX4, SLC26A3, ROBO1, FBLN1, MXRA5, ANGPTL2, FAM110B, FSTL1, CLU, RNF144A, AGT, FERMT2, DHCR24, PCP4, HMGCS1, AEBP1, SRPX, COMP, TMEM176A, PTP4A1, SLC19A2, SATB2, DHRS11, PDZRN3,
CKB, PRKACB, PDZK1IP1, AOX1, REG1A, PPP1R13B, TENT5A, KRT20, EPB41L3, AKR1C3, HIBCH, ANK2, RBP4, QPRT, DNAJC6, ENPP4, CLIC4, LPL, SPINK1, CXCL12, ADIPOQ, CCNG2

Gene list: Iocetamic-Acid
